Organism: Homo sapiens
Source: Enrichr library LINCS L1000 Chem Pert
Set type: genes differentially expressed after treatment with a drug or compound
Resource: https://clue.io/

Up-regulated or higher (23):
BNIP3 CAD CDK5R1 COPS7B CPOX DLEC1 DTX2 FRMPD4 HSPG2 IL12A ITGA2B ITPK1 KDM3A NENF NFIB NOX1 OR10J1 RASA1 SYTL2 TADA3 TAF4 TBC1D1 TBX10

Down-regulated or lower (16):
CHD3 HCG4 DBH PLS1 SBSPON GTF2E2 ADAM28 CDC45 DOK4 H4C4 GAR1 MIF ATP2A3 CDKN2A FAM163A HADHB

Gene set: CPC007 VCAP 6H-BRD-K60202068-10.0
